Organism: Homo sapiens
Source: Enrichr library LINCS L1000 Chem Pert Consensus Sigs
Set type: genes differentially expressed after treatment with a drug or compound
Resource: https://maayanlab.cloud/sigcom-lincs/#/Download

Up-regulated or higher (243):
MT1E C7 RAP2A FYB1 SFN ASPN SERPINA1 HAMP HEXB SELENOP ENPP2 GLIPR1 RNF11 HES1 CRISP3 EPHX1 CPM ID1 PI3 TOMM34 HCLS1 CSRP2 ADD3 RGS5 HLA-F
GNPTAB ID3 GOLIM4 CD59 G0S2 PGAM1 EPCAM LGMN PEBP1 GUK1 THBS1 TYROBP HPRT1 ENG SKP1 IGLL1 HMGN5 NR4A2 S100A7 CTNNAL1 LYPLA1 LAPTM4B CKB CD36 TMEM47
CLDN5 SCG2 SCP2 TAGLN CSTA ATP1B3 FAM162A PGK1 HOXB2 S100A10 ITGB5 FSCN1 NPIPB3 IDS TACSTD2 CD74 ALCAM KLF10 SCPEP1 PIGK CXCL14 RAB14 DLD ID2 PLBD1
TGFBR2 CMTM6 PRKAR2B LTBP3 AOC3 CHI3L1 S100A2 GAL ACTN1 GLG1 APLP2 AKIRIN1 FHL1 FKBP1A SPINT2 ATP13A2 GLS PCYOX1 THAP11 ABCB1 GPX3 RPIA CCL19 EIF1AX CRYAB
HOXB6 ATP6V0E2 REEP5 TMEM109 COL4A6 SMS AEBP1 ARHGDIB HLA-C KRT6A IER3 CYTL1 GUCY1A1 LRPAP1 CST3 TAX1BP3 IL7R KRT5 SORT1 NHERF1 FABP5 LYZ RTN4 CD14 FRZB
PRG2 SRPX TGFB1 TMSB15A FABP4 PELI1 P4HA1 TXNIP GRB14 ALOX5AP FLNA EGR1 EPB41L2 NEFH DEFA4 KLF6 KRT6B GLUD2 A2M BGN NDRG1 FOSB HLA-DPB1 CTSZ TUBB2A
RNASET2 SARAF CCZ1B LPL ARPP19 FOS EGR3 ADI1 SLC15A2 HMGN3 CCN2 SPARCL1 GGH MMP9 TIMP3 APLP1 PPP1R16B LAMP1 LAPTM4A SERPINE2 LGALS3BP CXADR ISG15 PPT1 CCN1
MAGT1 ARPC1B RAB11FIP1 LAPTM5 TMBIM6 ENC1 HACD2 APOD CXCL8 DSTN CLU GUSB SDHAF3 GASK1B MBP CD48 MARCKSL1 HLA-G CD9 STOM EIF5A FSTL1 COL4A5 ZNF91 MSX1
SDC2 ARL6IP5 PARP1 TMT1A JAG1 ATP6V0B NR4A1 LSP1 CDH1 DHCR24 DIAPH1 CTTN CD52 SELENBP1 BCAP31 LTBP1 LTF BBX ALDH5A1 CLEC10A BSG F2R PPFIBP1 CSRP1 DNAJC10
CILP IFITM2 BUD23 IFI6 METTL9 PRR7 CA2 PLVAP TSPAN13 NETO2 KRT14 CTSV FN1 ABCA8 NPR3 CTSC FST ADA2

Down-regulated or lower (247):
ABCA1 ABHD4 ABL1 ADAMTS5 ADNP AHNAK2 AKR1C3 ALDH1A2 ALG5 ALKBH1 ALOX5 ANKRD17 ANKRD28 AOPEP AP5M1 APPBP2 APTX ARFIP2 ARHGAP5 ARID4B ARID5B ASCC3 ASS1 AURKB AVL9
BASP1 BAZ1A BAZ2B BLM BORA BRCA1 CACNA1A CBX5 CCNA2 CCNF CD55 CDC25B CDC42EP4 CDCA4 CEMIP CEP55 CHD7 CHD9 CHN1 CHST2 COA3 COA4 COG2 COMMD4 CRK
CSTF3 CTSE CYB5R2 CYP1B1 CYREN DCAF10 DDIT3 DDIT4 DEFA5 DEFA6 DHRS7B DMBT1 DNA2 DNAJB1 DNMBP DPP8 EFNA1 EIF4ENIF1 EPN2 EXOSC4 EXOSC8 FARSA FBXO28 FBXW2 FEM1B
FMO5 FOXO3 FXR1 FZD10 GABRE GALE GAREM1 GAS1 GEMIN4 GEMIN6 GGPS1 GNE GOLGA5 GOLPH3L GPATCH2 GPATCH8 GPRC5A GPX2 GSTA4 GTF2E1 HMOX1 IER5 IMPDH2 INTS6 IP6K1
IRS2 ISG20 JADE2 KANK1 KCNJ16 KDM5D KEAP1 KLHDC10 KMT5B KRCC1 KRT7 KYNU LAMB3 LARP4 LIMK2 LRIG1 LSM6 LYST MCM10 MED13 METTL18 MGAT2 MIS12 MMP3 MRM2
MRPL12 MRPL17 MRPL46 MRPL57 MRPS16 MRPS31 MSLN MSRB1 NCOA6 NEIL3 NFX1 NIF3L1 NMI NOC3L NPLOC4 NRCAM NRIP1 NUP62 ORAI3 ORMDL2 OXLD1 PAAF1 PANK3 PATZ1 PCK2
PDE4DIP PER2 PHF20 PHF3 PIGP PLAGL2 POLD4 POLR3C POP4 POPDC3 POU2AF1 PPFIBP2 PPP1R10 PREB PSEN1 PTGES PTRH2 PYROXD1 RAD9A RBM15B RBM23 REG1B RMI1 RNF146 RNMT
RPP38 RUNX1 RXYLT1 S100P SETD5 SETDB1 SLC24A3 SLC2A10 SLC38A1 SLC6A14 SLC7A1 SMG8 SMUG1 SNAPC5 SOX11 SSH3 SULF1 SUPT20H SUV39H1 SVIL SYNRG TACC2 TAF9 TASOR TBP
TCIM TERF2 TFAP2C TGIF1 TIMM9 TIPARP TM4SF4 TNFRSF10B TNFRSF1A TNKS TOX3 TP53 TRAPPC12 TRAPPC3 TRIB3 TRIM16 TRIM27 TRIP6 TRMT1L TRPS1 TSC22D2 TSKU TSPYL5 UBE3C UCP2
UMPS UQCC1 USO1 UTP14A UXT WDFY3 WDR45 WDR6 WEE1 XBP1 ZBED5 ZC3H13 ZHX2 ZMIZ1 ZNF146 ZNF189 ZNF217 ZNF232 ZNF24 ZNF302 ZNF451 ZNF629

Set: WZ-3105
